Organism: Homo sapiens
Source: Enrichr library LINCS L1000 Chem Pert
Set type: genes differentially expressed after treatment with a drug or compound
Resource: https://clue.io/

Up-regulated or higher (187):
APEH, COX16, SYNGR3, PTGES, EPN2, CCL25, CNPY2, MAIP1, AMACR, GAPVD1, ETV2, RENBP, DCAF10, SMC1A, PPCDC, BATF, APOE, ENSA, IGF1R, DICER1, FERRY3, CLU, CTRB2, CGGBP1, MRPL15,
CRCP, CCR9, EDEM3, RNF34, GCFC2, CTBP1, SSBP2, CEP76, ZWINT, KLHL21, HSD17B11, HIGD2A, IL16, USP14, CPSF6, HNF4G, PRY, PAX4, MAU2, CD44, DGCR11, PLEC, ZC3H7B, CHMP1B, EDA,
CHN2, DGLUCY, UBQLN2, ADH5, RPA2, MAP3K7, PKP3, MARS1, AKR1C2, COL8A2, LIMCH1, LMO4, ANP32A, ALG12, MBNL1, RBMS1, ITGA2B, AKR1A1, CBLL1, SNHG20, ABCA1, HDAC1, CPD, EPOR, E2F3,
CETN1, CACNA2D2, ARID5B, FBXL12, ARHGEF3, XPNPEP1, KHDRBS3, AKIRIN2-AS1, PNP, CAPRIN1, ELAVL1, TBC1D1, PLCE1, NRXN2, OSGIN1, AGO2, LAP3, CZIB, ATN1, EZH1, CNTN1, EN1, GYS1, ATP11B, GPR137,
CDH15, DSG2, KAT7, FSCN1, HIGD1B, CCDC6, FUS, CSTF2T, PRKAG2, DNMT3L, DPYSL3, EI24, CALM3, ABCA6, POU5F1P4, ATP11A, UNC93B1, NPTN, CYLD, AK2, TRMO, KANSL2, INVS, BRD3OS, FOXC2,
FCAR, AASS, TLCD3A, FOXRED2, ASRGL1, NABP1, HDGFL3, MIA2, VWA7, JPT2, CACNG5, POLE2, ARHGAP33, DTL, APOO, PRCP, HERC4, OTOF, ASB4, PTK2B, TM4SF1, CDHR1, CFH, GPR107, FAIM,
PMM2, ABCA5, REG1CP, ERLIN1, DPM2, ADCYAP1, CEP104, BHLHE40, HOMER2, SIRT3, FOXF1, ITGA5, CPT1A, APBB2, ADCY2, CLDN7, HCRTR2, ANKRD17, PTGDR, AHR, HSPH1, PTPN22, ACP1, HEMK1, C11orf71,
SYK, ARHGAP35, CAV2, GABRB3, EGFR, CRBN, PWP1, CACNG4, CDC14A, LILRB3, CEP68, IGHM

Down-regulated or lower (180):
ABHD2, ACTB, ADAM3A, ADAM5, ADCK2, ADGRE3, ADGRF5, ADH5, ADSS2, AFF1, AFM, AHCYL2, ALAD, ALDH6A1, ALDOA, ALDOC, AMD1, AMH, ANKRD27, ANXA3, ARHGAP26, ARHGEF2, ARL1, ARNT, ASB1,
ASB8, ASMT, ASTN1, ATP5MG, ATP6V1D, B3GAT3, BCAR3, BCL6, BEX4, BGN, BID, BRD3, BTN3A1, CACNG1, CACNG2, CALM3, CAPN3, CAPNS1, CAPRIN1, CARTPT, CASP2, CASQ2, CBFB, CCR4, CCT3,
CCT5, CCT7, CD14, CD3G, CD47, CD7, CD84, CD86, CDC14A, CDC14B, CDC16, CDC25A, CDH18, CDHR5, CENPA, CER1, CES3, CHI3L1, CHST3, CLEC5A, CLIC4, CLSTN1, CMA1, CMAHP, CNGB3,
CNOT4, CNTNAP1, COPB2, CPNE3, CRISP3, CRK, CSTF1, CTNNA1, CXCL2, CXCR1, CYLD, CYP2C9, DAXX, DCAKD, DDX27, DEGS1, DHRS7B, DLK2, DLX4, DPY19L1, DUSP3, DUSP4, DYNLL1, EFCAB14, EFNA4,
EGFR, ELP1, ELP5, EMC9, ESRRA, ETNK1, EXT2, FBN2, FGF18, FGF2, FGFR3, FLAD1, FLJ11292, FOLH1, FUT2, GABPB1, GABPB1-IT1, GABRR2, GAS7, GFI1B, GFPT1, GFRA3, GH2, GNAS, GRK3,
GRM8, GUCY1A2, GUK1, H2AC6, H2AZ2, H3-3B, HBQ1, HLA-DMA, HSD17B12, IGSF3, IKBKB, IKBKE, IL1R1, KIFBP, KYAT3, LBR, LINC01565, LRIT1, LRRC41, LSR, MACF1, MAP4K4, MAPK13, MEF2C, MRPS16,
MYL9, NIBAN1, NR2F6, NRSN2, OXCT1, PAK6, PIP4K2B, PLEKHJ1, PMS2P3, POP4, PSME1, RAB27A, RAI14, RPS6, SACK1E, SATB1, SHLD2, SRC, ST3GAL5, STAT5B, TEDC2, TGFBR2, TIMM17B, TJP1, TOR1A,
UBE2L6, UBE3C, UFM1, ZDHHC6, ZMYM2

Set: CPC013 MCF7 24H-BRD-K80786583-10.0
